Organism: Homo sapiens
Source: Harmonizome dataset Tahoe Therapeutics Tahoe 100M Perturbation Atlas
Set type: drug perturbation
Association: gene-drug perturbation associations by differential expression of gene following drug perturbation
Measurement: gene expression by RNA-seq

Increased expression (100):
SAMD4A, FN1, PLCB1, PDLIM5, DSPP, PLOD2, FAM107B, HIVEP2, AGAP1, FBF1, C3, TNS1, GBE1, CRIM1, MACF1, INTS6, MBNL2, ERRFI1, TF, CHST15, ITGA2, VEGFA, ANKRD1, SDC4, SVIL,
NKD1, NEDD9, PEG3, EEF2, RERE, EXT1, MYO1E, DSCAM, SPTBN1, PTPRN2, FAT1, SMAD3, TCIM, SEPTIN9, ATXN1, GK, SLC9A1, TNS3, RAD51B, LMCD1, ABTB2, TMEM181, CCNY, VMP1, SYNE1,
ATF3, SHB, AFF1, ERN1, FOSB, A2M, ROBO1, ADARB1, SPTAN1, MCL1, TBCK, PLEC, NEDD4L, ZNF638, RALGAPA2, SERTAD2, CLIC4, GMDS, SLC2A3, HSP90B1, APOB, PHF3, BRD4, FOXP1, EIF4B,
ITPR2, CRY1, IGF1R, MYH9, PPARD, CPEB4, LPP, COL7A1, HSPA8, MAGI2, LRRTM4, UGDH, ASAP2, TUFT1, HDAC4, STK17A, SDC2, APLP2, CANX, DUSP6, SORBS1, IQSEC1, ARHGAP26, IGF2BP2, DNAH17

Decreased expression (100):
AKAP12 TPT1 IGF2 MT2A RPS6 FNDC3B APOA2 VPS54 SLC38A2 TMSB10 RPS24 GAPDH RPL37A RPL35A TM4SF1 HMGA1 STAT1 ZMYND8 RPLP0 RPS8 RPL9 PLIN2 EIF2AK2 HSP90AA1 RPLP1
RPLP2 TFPI SESTD1 PERP OSMR FRMD5 ENO1 CAMK2N1 EML4 RPL34 RPS12 S100A9 IFI6 FTL RPS29 RPS27A RBM25 GDF15 RPS21 DCBLD2 RTN4 PPP2R5E RPL36 PABPC1 IFITM1
BMPR2 RPS19 TPM4 CAPZA1 HIF1A PTMA RPL12 GNAQ RPS14 MAP3K2 GPAM NPEPPS ELL2 ABCA1 ARID4B KDM3A TIMP1 SOX4 MRTFA RAB6A TAX1BP1 RPL31 PSMA7 LYZ FERMT1
RPL26 TCERG1 RPS6KA3 CRLS1 ARHGAP5 GNB1 APOC1 ANKRD12 RPL36A EGR1 PIK3C2A RPL23 WDR45B NRIP1 RPS10 RBPJ WSB1 PDIA3 S100A6 NUCKS1 ARHGEF18 RPL37 ACSL4 NUP58 HS2ST1

Gene set: Salicylic acid_HepG2/C3A
Salicylic acid perturbation in HepG2/C3A cell line (Tahoe Therapeutics)
